Gene list: cefalotin-4482
Species: Homo sapiens
Database: Harmonizome dataset CMAP Signatures of Differentially Expressed Genes for Small Molecules
Set type: small molecule perturbation
Association: gene-small molecule associations by differential expression of gene following small molecule perturbation
Measurement: gene expression by microarray

Increased expression (98):
ADAM20 ADCY9 AKAP8L ALDH1L1 ALK AMPD3 ANP32A-IT1 AP4E1 APBB2 APOE ASF1A ATN1 ATP1A3 BMP2 C3 CACFD1 CALCR CAMK2B CFLAR CHST5 CIDEB CLTCL1 CNKSR2 COL11A2 COL16A1
CROCCP3 CRYBG2 CSNK1G1 DOCK1 DSTYK ELSPBP1 EPB41L4B FAM234B FBXO40 FGF16 GPR85 HAL HOMER3 HOXD1 HROB ICOSLG IGHD KCNAB1 KCNH2 KCTD14 KIR2DS1 LAMC3 LIMD1 MADCAM1 MINDY1
NCAPH2 NCOR2 NPHP1 NRP2 PCDHB3 PDCD2 PFKFB2 PLK3 POM121L2 PRKCE PROZ PTPRJ PVR QPCTL QTGAL RAB6A RLN1 RNF125 RPS6KA6 RUNX1 SAFB2 SBNO1 SFTPB SHANK2 SLC6A13
SORT1 SPHK2 STOML1 TBX6 TCP11 TCP11L1 TFCP2L1 TGFB2 TLN2 TLR2 TMPRSS15 TMPRSS6 TNS1 TRIM29 TTC12 VAV1 VCX2 VWA5A WSB1 ZBTB33 ZKSCAN5 ZNF778 ZSCAN32

Decreased expression (97):
ACADSB APBB1 ARHGEF38 ATAD5 ATG10 B3GNT4 B4GALT2 BAHD1 BTBD8 C14orf93 CCL27 CCNJL CD70 CHMP1A CLDN11 CNTLN DDX6 DGKE DUS2 EGF EIF5A2 ERAP2 ERN2 ERO1B EXOC6B
FBXL7 FOXN2 GFPT2 GLS2 GNAZ GPR19 GTF2A1 H1-3 H2AC13 H2BC11 H3C1 H3C8 H4C3 HLA-DMA HOXA7 HOXC8 HPN HSD17B8 IL12A IL17RB IL33 KCNJ12 KIRREL1 KMT5A LIMD2
LMTK1 LY86 MFAP2 MICAL1 MLC1 MRM1 MTA2 NKX3-2 NMB NME5 NPHS2 NPIPB15 PAIP2B PARP6 PDGFA PID1 PLAAT4 PLEKHA6 PLEKHS1 PLPPR4 POLL POLR1G POU3F2 RIBC2 RNF39
RPS14P3 SELENOP SIRT2 SLC22A14 SLC68A1 SLN SMG1 SPATA2L STAP2 STARD5 SYNGR3 TCTN2 TEAD1 TENT5C TNNI3 UAP1L1 VN1R1 ZC3H12A ZNF350 ZNF442 ZNF552 ZNF667
